# SGK2

Organism: Homo sapiens
Source: Harmonizome dataset LINCS L1000 CMAP CRISPR Knockout Consensus Signatures
Set type: gene perturbation
Association: gene-gene associations by differential expression of gene A following perturbation of gene B
Measurement: gene expression by L1000 assay

serum/glucocorticoid regulated kinase 2. This gene encodes a serine/threonine protein kinase. Although this gene product is similar to serum- and glucocorticoid-induced protein kinase (SGK), this gene is not induced by serum or glucocorticoids. This gene is induced in response to signals that activate phosphatidylinositol 3-kinase, which is also true for SGK. Alternative splicing results in multiple transcript variants. [provided by RefSeq, Nov 2010] (NCBI Entrez Gene Database, 10110)

Increased expression (249):
TGM2, ADGRL2, MLLT11, CCL4, S100P, CAV2, ALOX5, SEPTIN10, PHACTR2, EIF4G1, DMD, CTNNAL1, MAOA, PIR, MATN2, MAGEA3, MPZL2, CREB3L2, DIPK1A, TCN1, ACSL1, FZD6, STK26, DST, GATA2,
PLN, MTDH, TXNDC9, PPARG, GYG1, ADH1B, ADAM9, NCK1, CHD9, SEMA3C, SESN1, SECISBP2L, SLC39A6, DOCK9, HSD17B4, HOXB2, MFAP5, CPD, TGFBR3, HHEX, PDGFC, KTN1, SGMS1, NACC2, CEP170,
AQP9, RAB23, GPRC5A, DEFA4, AKAP8, BTG2, COL14A1, AHNAK2, MYO5C, PLPP1, SLC26A2, KRCC1, PLA2G2A, IRS1, TNS1, RNF111, C7, NOTCH2NLA, IL6ST, MIR22HG, CHD7, CUX1, AKR1C2, COL4A5, SLC19A2,
ITGAV, KIF2A, OSMR, PYGL, ANXA3, CCDC92, SDC2, TOP2B, ABCC5, NNT, PALMD, CYP4B1, HSD17B6, F13A1, RBL2, C1QB, NPTN, MEIS2, PBX3, ZBTB1, CEACAM6, HP, USP7, S100A4, RAPGEF2,
HOXA11, EGLN1, WASHC4, HSD17B12, EVI5, PPL, ME1, ASAP2, SLC2A1, HOXB6, TCF12, TJP2, AKR1C1, FOXO1, HACD1, DPYD, GGH, ADIPOR2, BAG2, HOXA10, TMCC1, TAB2, ITPRID2, CCNG1, DMXL1,
ARID4B, TRAM1, PLOD2, PPP3CA, DNAJC6, FRZB, SACM1L, NOTCH2, HEATR1, PCSK6, SEC24D, GPNMB, CENPE, ATRX, TMED7, ENC1, MPDZ, ZBTB16, DPY19L4, TIMP3, VDAC1, MYH11, SERINC5, VPS13C, KMT5B,
MAF, SVIL, KIF14, WWP1, NSDHL, SEPTIN7, AFF1, TENT4A, MECOM, REV1, HSPB8, MGAT2, FMO3, CES1, GNAS, RDH11, CD163, SNX1, ANKRD17, ABHD3, FNBP1, HTATIP2, NCKAP1, SORD, CD14,
YTHDC2, QKI, PDE1A, ENOPH1, ACVR1, ZFC3H1, NCOA2, PANK3, TUT7, CDS1, PDLIM1, PERP, LYST, SPTAN1, TRIO, CERS2, WDFY3, BICD2, SEC24B, DEGS1, ROCK1, NR3C1, KANK2, WIPF1, CRYBG3,
SOS2, JAG1, KRR1, CALD1, CFH, PDE8A, FLT1, ADIRF, ARG1, MSLN, CCL13, LYPLA1, SOCS5, KPNA3, PDE10A, MIOS, GET1, ODAM, TVP23B, AOX1, MAGEA12, UBL3, ELK3, ARHGEF12, SEL1L,
HLX, EDEM1, PFN2, LEPROTL1, EIF4G3, CAPN7, SACS, CLIC5, CEP350, ALDH1A1, TMX4, RTN3, FNDC3B, TMED5, CLIP1, DERL1, ADAMTSL3, FAM193A, IGF2BP3, ANKRD12, UCP2, PPM1D, UBR5, CDCA4

Decreased expression (250):
EIF5A TUBB2A IFI6 CA2 IFITM1 S100A7 FST GJA1 CHAC1 PRKAR2B LMNB1 DLK1 SOX9 H1-0 CXCL12 ERP29 PROM1 CRABP1 BLTP2 SNCA TRAF4 NPM3 DNAJC12 IFITM3 NTS
ETFB RAB25 EPCAM SCGB2A2 NDN NLRP2 AKR7A3 IL17RB VNN1 APH1A MT1F DLST CLDN7 HMGCS1 BAMBI HNRNPA0 GAL MT1X ISG20 MDK TAF15 TMED9 IFITM2 H1-10 CX3CL1
ALDH2 IKBKE TP53 MT1H TRIB2 LGALS2 RPS6KA1 SMCO4 PFDN6 DNAJC7 IRF7 PSAP MRPS18B U2AF1 GTF2H4 ACP5 BBLN GPX4 IER2 PLAAT3 TAGLN2 CST3 BAX SRC TXN2
AZGP1 ADGRG6 ATF3 TIMM9 RPS4Y1 PDZK1IP1 ISG15 FXYD2 MT1G HLA-B RNASET2 TSPAN4 MUC5AC MCUR1 MMP11 AKR7A2 SPINK2 BST2 SCGB1D2 IMPA2 LGMN RBM47 PCSK1N GSTM3 PRPF4
SELENOW SERPINH1 HMGA1 MARCKSL1 RFC2 PPDPF PSMB9 CDC42 CEMIP PDAP1 RNF167 LY6E KLF6 RAB5C SIRT3 SERPINB5 DDR2 MT1E PRR7 MT2A EIF2S3 KLHDC3 NRGN RNF5 RHOC
LSP1 COG2 LSM2 SHC1 GABRP SAT1 MT1HL1 RGS10 NELFE KLF4 ADD3 GSTZ1 PDIA3 PADI2 PMM2 AP1S1 CEBPG ABLIM1 KRT5 PTK7 ZNF593 IFI35 CDH1 AREG BIRC2
GMDS GUCY2C KRT15 ZSCAN18 PEBP1 PXDN SDF2L1 LTB EZR BPHL MFAP2 FMO1 USP18 ITM2C CLIC1 P3H2 TOX GDPD5 CYBA CIRBP HNRNPL LYRM4 JOSD1 PKP3 TUBB2B
MRPS16 SARS1 PSMF1 EMX2 SEL1L3 FGFR1 ECM1 ABHD17A CDC25A IFI27 TST CASP1 ERAL1 ARID4A BSG KIFC1 LGALS13 CCNA2 NDRG2 CUTA FUS LRRC15 EEF1A2 AK2 MPST
SP110 FAM131A BEX4 CD81 AARS1 GUK1 TYRP1 MMP14 JUP DDIT4 KRT19 TRIP6 SPINT1 BBOX1 PTN MRPL23 PKIG RAI14 EAF2 CORO1A NSUN5 CIB2 ATF4 NCKAP1L MRPS10
APOBEC3B WARS1 TCTN2 ZNF586 PLAAT4 CCDC85B RASGRP2 PLEKHJ1 R3HDM4 SPINT2 ARNT2 RFNG FLT3 NQO1 SMAD3 PMVK CLDN4 QTRT1 DAXX TNNT1 RAB31 EIF4EBP1 PPIB GYPC CA12

Link: https://ncbi.nlm.nih.gov/gene/10110
